A-Vietnam-1203-2004(H5N1)_0Hour_21865398_GSE28166
Homo sapiens, Harmonizome dataset GEO Signatures of Differentially Expressed Genes for Viral Infections

Study: GSE28166
Link: http://www.ncbi.nlm.nih.gov/geo/query/acc.cgi?acc=GSE28166
Set type: virus perturbation
Association: gene-virus associations by differential expression of gene following viral infection
Measurement: gene expression by microarray

Increased expression (300):
DDX50, ZNF623, MFSD6, PDS5A, DST, AMY1C, COPB1, LY6D, SFPQ, TXNIP, NAA20, IMMP2L, RPL23AP82, GULP1, FBLN1, CUL3, CBFB, FCHSD1, PRPSAP1, PPM1H, RAB9BP1, EDARADD, LRRC70, SH3YL1, PLCL2,
SYNJ1, P4HA2, B3GLCT, ACTR5, FAM86C1P, ERGIC1, LHX6, SEC11A, DTYMK, CCDC47, NOCT, SESN3, AMN1, ACSL4, FAM20B, TPT1, NOL8, METTL18, PKP4, ADAM9, UBE2B, CHP1, DNAAF9, PRSS53, ELP4,
IGF2, ABHD2, EML4, KREMEN1, PPCS, LRP8, DPY19L1, IL6, PPM1B, USP31, KIAA0319, SMNDC1, LINC00621, CSGALNACT2, PPA2, GGH, ALG5, SMAD6, WAC, MRPL1, PRAME, C2orf68, ATP5MG, SPINK1, UBE3B,
ACTR3BP2, NPY1R, DNM3, TMEM240, TMEM59L, ZNF585B, SLC35A1, LMBRD2, PTGR3, SUMO2, ESPL1, ZNF587, RAB9B, SPRY1, TAF3, ZNF256, HLA-DQB1, TMEM126A, P2RX6, LINC00659, TOMM20, CD8A, BCAS3, MIXL1, RAD9A,
SERPINB9, LOC727916, ACOT1, BLOC1S5, ZNF37BP, MTRF1, PCDHGC3, DSE, ISCA2, HSD17B12, SPATA7, NR2F2, SERPINA12, CREBBP, MAPK1IP1L, HP1BP3, PKN2, ZFHX4, SOX14, PINLYP, TCEAL9, ZNF226, RGN, LOC100133050, SERINC3,
VKORC1L1, CNGB1, PAGE2, SNHG5, RXFP3, PRP4K, AK4, MIX23, GBP1, PCP4, TATDN2, ARMH3, USP36, DERA, ZNF146, CYRIA, ISCA1, NHLRC3, NOAZFP, ZNF641, PLCB1, FBXW2, MAGOHB, C17orf100, KRAS,
KRT8, UBE2L3, FAM47E, ASCL1, ELK3, ELF2, STAU2, DIDO1, ACY3, TSNAX, SLC5A6, MARK2, FAM13A, CCNO, TMEM14A, ACOT9, STK26, CRAMP1, AFF4, SAA3P, MLF1, FAM171A1, CILK1, RBMS1, NAA30,
PSMA2, ITGB3BP, DUSP12, RSPH14, FXR1, FLJ21408, EIF4B, DHRS7, DDHD1, ABCG2, C5orf34, CXCR4, AP3M2, NPR3, HNRNPCL1, MKRN7P, SLC25A21, EPM2AIP1, CTDSP2, LOC100287015, C19orf12, ENPP1, TAF9B, AMIGO2, LOC389705,
TOP1P2, SRP54, LRBA, ZNF354B, SERF1A, RPS8, XTBD1, CAMSAP1, GGCX, TARDBP, TMEM167A, RC3H2, DCLK1, CKS2, STRN4, LUC7L3, TRAPPC8, RAB40B, SLC30A6, EIF1AX, ABHD3, RIOK2, SENP7, GRAMD4, STC1,
TOX3, CAPRIN1, PARD3B, VCPIP1, IER3IP1, PDZD8, USP48, SASH1, CLPX, TSPAN3, MTDH, CTXN1, GTF2A2, KRTCAP3, SAMTOR, JAK1, SYF2, LIMS3, ANKRD36BP1, NRG1, MEF2C, ACOT2, CALB1, EEF1A1, SPAG9,
MRPL35, ZNF550, SDHAP2, SERP1, TTC5, SRPRA, PEX11A, LRRC36, LRRC8B, ERAP2, SINHCAF, VAPA, AIMP1, DCTN6, CHCHD7, CETN4P, ENOX2, TAOK3, DTX3, RAD17, TIMELESS, SLC25A46, CKAP2, ZNG1B, KATNBL1,
FGF7P6, TM9SF2, SMC6, RGCC, ZNF557, PFN2, NID2, WDR33, ARF6, SSH1, NPC2, NHLH1, VIM, IQCB1, PDHB, OLFM1, RPL37, ADCY7, GFI1, PGM3, DUSP16, CNST, CTNND1, TATDN3, CCT6A

Decreased expression (300):
LASP1NB, ITFG2, BRD8, LOC643085, RNF126, RPLP2, EMC8, MRPS18B, GFRA2, ZDHHC21, PRAG1, E2F3, TPM2, TMEM128, TUFT1, FOXRED2, RTRAF, CARD6, SLFNL1, EVPLL, SPDYE2, SNX29P2, CCZ1, PRDX6, B3GALT4,
COL4A3, TRIP11, CEBPB, ALDH2, EZH2, SAE1, PWWP2B, POGZ, NACC2, COL9A2, COPA, PAOX, NAGS, PRELID3A, PTPRH, ZNF394, RPAP1, PTBP2, CHST3, RMI1, DMAC2L, EVL, ZNHIT3, SPATA32, POLG,
ERLN, SEPTIN12, SRRT, KTN1, DAGLA, FANCG, SLC35E1, RFC2, TMEM88, CSNK1D, TRUB2, PRG2, IL10RB, NFS1, ALMS1, PLK3, PSIP1, OSCP1, CYP2D6, SLC25A44, PATJ, ZC3H13, PSME2, AP5Z1, TCEANC2,
GPRIN1, ZNF34, OLA1, PMS2P2, SNRNP200, LDAF1, STIL, JPX, LMNB1, GSK3A, ALDOC, LIN9, CTSF, ARHGAP1, IL27RA, ARHGAP10, CXCL16, TROAP, ST3GAL1, CHST7, NUDT15, TPI1, NOL9, CGAS, LOC157562,
BUD13, CYP51A1, DEFA5, MCM4, MYO19, C3orf62, SEMA4B, LRP6, TNFSF10, RCCD1, DDX11, DDX55, KLK10, AFG2B, FLJ33534, RCAN3, NMNAT1, TRIM38, LYAR, DYNC2I2, HOOK3, FBXL15, COPS7A, CHN2, NUP153,
MED25, APOL1, CPM, FAM120AOS, P4HB, SEMA4G, MGC27345, PPP1R8, C1R, MRPS18C, OPTN, GNE, CELSR3, NEXN-AS1, AMT, AMD1, LRCOL1, ATG10, GLP2R, IL19, PPP1R10, HEXIM1, UBE2H, CACNG2, CTSB,
FNTA, ANXA2R, TEPSIN, PDXDC1, LRRC2, ARHGEF18, POMT2, ACO2, CLCN6, RAD54L, EPB41L1, LITAF, LINGO1, DENND1A, SLC23A3, DLG2, RPTOR, WSB1, PRRT3, TMEM87A, ZNF77, PLCXD1, ATP13A1, WFS1, C6orf62,
IGSF9, ARHGEF40, HSF1, MXD3, IFT38, FBXO16, CEP95, SAP30BP, ACSF3, GRAMD2A, PRKRIP1, TNFRSF6B, SFRP2, PEX14, AREG, PRKAR2A, STING1, GRB10, OSTF1, KANSL1-AS1, KIAA1549, COX20, BAHD1, SETDB1, HFE,
DCAF16, ACAD11, COX14, ZNF551, EPB41L4A-AS1, ZDHHC24, NAP1L5, GLRX5, NPFF, DUS3L, ISG20, MPV17L2, NFKBID, COPS3, PCDHB9, ZNF213, ZNF764, GYPE, CHST12, HASPIN, ITSN1, GFPT1, STAG3, TYW3, CDC6,
CRLF3, LYRM2, ATP5PO, AK2, ZBED3, ZNF818P, PHKA2, DCST2, ELOVL2-AS1, MANSC1, TTF1, NRDE2, TRAPPC9, DCAF8, PNO1, ANXA11, BBS2, ATP8B3, RAB43, MTF2, EXT2, BOLL, LOC100128682, CTSK, LOC100130920,
CORO1A, LAX1, CCDC150, GPI, ACSS2, BICC1, PPWD1, LARP6, BTNL10P, EFNA1, GNL3L, SKA3, KLHL29, H4C3, H1-6, CAMK2G, ZBTB7A, PARP6, RNF113A, RPS3, DHX58, ETFDH, DEPDC5, RPP14, ARHGAP29,
PELP1, MXD4, COG7, SPRYD4, WIPF2, TRPV6, HLA-DOA, FAM241B, ZFP64, DIAPH1, KLF6, RCL1, PRKCD, ASCL2, CHRNA7, PDE4A, ZNF69, SYT9, GATAD1, BRAT1, MYLK2, FAM117A, NOC4L, PRRG4, RPS6KA3
